Gene list: CPC004 MCF7 6H-doxorubicin-10.0
Species: Homo sapiens
Database: Enrichr library LINCS L1000 Chem Pert
Set type: genes differentially expressed after treatment with a drug or compound
Resource: https://clue.io/

Up-regulated or higher (109):
- ALG12 (ALG12 alpha-1,6-mannosyltransferase)
- MLNR (motilin receptor)
- AGRN (agrin)
- HUS1 (HUS1 checkpoint clamp component)
- IFNA14 (interferon alpha 14)
- AK2 (adenylate kinase 2)
- IL16 (interleukin 16)
- CMTM6 (CKLF like MARVEL transmembrane domain containing 6)
- HTR5A (5-hydroxytryptamine receptor 5A)
- IGFALS (insulin like growth factor binding protein acid labile subunit)
- IER3IP1 (immediate early response 3 interacting protein 1)
- P2RY14 (purinergic receptor P2Y14)
- KDM4A (lysine demethylase 4A)
- ETAA1 (ETAA1 activator of ATR kinase)
- CCL8 (C-C motif chemokine ligand 8)
- RADX (RPA1 related single stranded DNA binding protein, X-linked)
- BCKDHB (branched chain keto acid dehydrogenase E1 subunit beta)
- IL22RA1 (interleukin 22 receptor subunit alpha 1)
- KRT31 (keratin 31)
- NR3C1 (nuclear receptor subfamily 3 group C member 1)
- ECEL1 (endothelin converting enzyme like 1)
- PROM1 (prominin 1)
- ANGEL2 (angel homolog 2)
- NTS (neurotensin)
- BRD4 (bromodomain containing 4)
- PMM2 (phosphomannomutase 2)
- CPNE6 (copine 6)
- GYG2 (glycogenin 2)
- CNOT8 (CCR4-NOT transcription complex subunit 8)
- ID4 (inhibitor of DNA binding 4)
- NOVA2 (NOVA alternative splicing regulator 2)
- IFNW1 (interferon omega 1)
- ACSBG1 (acyl-CoA synthetase bubblegum family member 1)
- APOBEC3A (apolipoprotein B mRNA editing enzyme catalytic subunit 3A)
- APOC4 (apolipoprotein C4)
- CTRB2 (chymotrypsinogen B2)
- HUNK (hormonally up-regulated Neu-associated kinase)
- ANKRD34C (ankyrin repeat domain 34C)
- COLGALT2 (collagen beta(1-O)galactosyltransferase 2)
- LBP (lipopolysaccharide binding protein)
- ADAM17 (ADAM metallopeptidase domain 17)
- IDH3A (isocitrate dehydrogenase (NAD(+)) 3 catalytic subunit alpha)
- NR3C2 (nuclear receptor subfamily 3 group C member 2)
- ADRA1A (adrenoceptor alpha 1A)
- IFI44L (interferon induced protein 44 like)
- PPID (peptidylprolyl isomerase D)
- P2RY2 (purinergic receptor P2Y2)
- CCL17 (C-C motif chemokine ligand 17)
- NSUN5 (NOP2/Sun RNA methyltransferase 5)
- IDH3G (isocitrate dehydrogenase (NAD(+)) 3 non-catalytic subunit gamma)
- PNLIPRP2 (pancreatic lipase related protein 2 (gene/pseudogene))
- HAB1
- ITPR1 (inositol 1,4,5-trisphosphate receptor type 1)
- RBCK1 (RANBP2-type and C3HC4-type zinc finger containing 1)
- TAFAZZIN (tafazzin, phospholipid-lysophospholipid transacylase)
- DICER1 (dicer 1, ribonuclease III)
- NUP42 (nucleoporin 42)
- CLOCK (clock circadian regulator)
- DIMT1 (DIM1 rRNA methyltransferase and ribosome maturation factor)
- MPP3 (MAGUK p55 scaffold protein 3)
- ATP6V0A1 (ATPase H+ transporting V0 subunit a1)
- ASB4 (ankyrin repeat and SOCS box containing 4)
- CNGA1 (cyclic nucleotide gated channel subunit alpha 1)
- DPT (dermatopontin)
- BCLAF1 (BCL2 associated transcription factor 1)
- HAX1 (HCLS1 associated protein X-1)
- ANK2 (ankyrin 2)
- PTMA (prothymosin alpha)
- PRPF18 (pre-mRNA processing factor 18)
- NPHS2 (NPHS2 stomatin family member, podocin)
- TBC1D1 (TBC1 domain family member 1)
- KARS1 (lysyl-tRNA synthetase 1)
- NPHS1 (NPHS1 adhesion molecule, nephrin)
- ABCC3 (ATP binding cassette subfamily C member 3)
- PCLAF (PCNA clamp associated factor)
- C2CD2L (C2CD2 like)
- PHC1 (polyhomeotic homolog 1)
- CYP1A2 (cytochrome P450 family 1 subfamily A member 2)
- ULK2 (unc-51 like autophagy activating kinase 2)
- IFT81 (intraflagellar transport 81)
- IGF2R (insulin like growth factor 2 receptor)
- CPSF7 (cleavage and polyadenylation specific factor 7)
- ZFAND5 (zinc finger AN1-type containing 5)
- DTX2 (deltex E3 ubiquitin ligase 2)
- DPYSL4 (dihydropyrimidinase like 4)
- LHFPL6 (LHFPL tetraspan subfamily member 6)
- HTT (huntingtin)
- PLEKHH3 (pleckstrin homology, MyTH4 and FERM domain containing H3)
- ASGR2 (asialoglycoprotein receptor 2)
- CDKL3 (cyclin dependent kinase like 3)
- NEU2 (neuraminidase 2)
- LILRB3 (leukocyte immunoglobulin like receptor B3)
- CDK10 (cyclin dependent kinase 10)
- CD164 (CD164 molecule)
- CYBB (cytochrome b-245 beta chain)
- MSX1 (msh homeobox 1)
- PPP2R5D (protein phosphatase 2 regulatory subunit B'delta)
- ADCY9 (adenylate cyclase 9)
- ABCF2 (ATP binding cassette subfamily F member 2)
- AGER (advanced glycosylation end-product specific receptor)
- HBB (hemoglobin subunit beta)
- EID1 (EP300 interacting inhibitor of differentiation 1)
- GZMK (granzyme K)
- IFT122 (intraflagellar transport 122)
- CHRNA2 (cholinergic receptor nicotinic alpha 2 subunit)
- CBLL1 (Cbl proto-oncogene like 1)
- CFAP298 (cilia and flagella associated protein 298)
- WASHC4 (WASH complex subunit 4)
- PPP1R10 (protein phosphatase 1 regulatory subunit 10)

Down-regulated or lower (167):
AASS ACTB ACVRL1 ADAM11 ADAMTS8 ADCY2 ADH5 ADSL AGK AIPL1 AKAP13 ALDOC ANGPTL2 ANKRD10 ANXA11 ANXA5 AOC4P AP3S2 AQP4 ARHGAP25 ARHGAP32 ARHGAP44 ARID5B ARIH2 ARL4D
ASB1 ASMT ASMTL-AS1 ATP2A3 ATP2C1 ATP6V0A1 ATP9A B4GALT1 BABAM2 BAD BBX BRD3OS BSPRY C3 CACNA1I CACNA2D1 CALCA CALM1 CAPRIN1 CARMIL1 CASP3 CAT CBFB CCL25 CCNT2
CD3G CD4 CD6 CD86 CDC42EP2 CDH1 CDT1 CENPF CEP131 CHD3 CHRNA5 CLEC16A CLTB CNIH1 COPB2 CRBN CSH1 CTRL CUL9 CYLD CYP20A1 CYP27B1 DAP DAXX DDX19A
DICER1 DLAT DMTF1 DNAAF2 DNAH6 DNALI1 DSP DUS2 DYRK1B EDNRB EED ELAC1 ELF5 ELK4 ENOPH1 ERAP1 FBXO11 FCGBP FDFT1 FFAR3 FGFR2 FLAD1 FOXC2 FOXF1 FTCD
FUT3 GAL GALNT11 GALNT2 GGTLC2 GJB1 GLUD2 GNG11 GNL2 GNPDA1 GPD2 GPKOW GPR161 GPR37 GPX7 HDGFL3 HEG1 HIF1AN HIKESHI HLA-B HROB HSPH1 HTR3B ICAM1 IGHM
IPO13 JADE2 JMJD6 KLHL21 KXD1 LIPA MAP2K5 MNAT1 NNT NUP93 NUSAP1 OXA1L PFKL PHGDH PPP2R5B PRB1 PTK2B PUM2 RAB3GAP1 RAC2 REG1CP RFC2 SFN SKIC2 SLC19A4P
SLC30A3 SMNDC1 SORBS3 SPAG7 STAT5B SYP TMCO1 TMEM97 TRAPPC6A TRMT5 USP14 XPNPEP1 ZNF586 ZSCAN12 ZSCAN16 ZYX ZZEF1
